LJP006 HA1E 24H-dasatinib-10
Homo sapiens, Enrichr library LINCS L1000 Chem Pert

Set type: genes differentially expressed after treatment with a drug or compound
Resource: https://clue.io/

Up-regulated or higher (136):
- A2M (alpha-2-macroglobulin)
- ACKR4 (atypical chemokine receptor 4)
- AKR1C3 (aldo-keto reductase family 1 member C3)
- ALDH3A2 (aldehyde dehydrogenase 3 family member A2)
- ALOX5AP (arachidonate 5-lipoxygenase activating protein)
- ANXA4 (annexin A4)
- ARNT2 (aryl hydrocarbon receptor nuclear translocator 2)
- ASS1 (argininosuccinate synthase 1)
- ATP2A3 (ATPase sarcoplasmic/endoplasmic reticulum Ca2+ transporting 3)
- BCL6 (BCL6 transcription repressor)
- BEX3 (brain expressed X-linked 3)
- C14orf132 (chromosome 14 open reading frame 132)
- C1QA (complement C1q A chain)
- C1QB (complement C1q B chain)
- C1RL (complement C1r subcomponent like)
- C5 (complement C5)
- CA2 (carbonic anhydrase 2)
- CAMK2N1 (calcium/calmodulin dependent protein kinase II inhibitor 1)
- CASP10 (caspase 10)
- CAT (catalase)
- CBS (cystathionine beta-synthase)
- CD14 (CD14 molecule)
- CD36 (CD36 molecule (CD36 blood group))
- CDKN1A (cyclin dependent kinase inhibitor 1A)
- CDKN2C (cyclin dependent kinase inhibitor 2C)
- CEBPB (CCAAT enhancer binding protein beta)
- CEBPD (CCAAT enhancer binding protein delta)
- CFB (complement factor B)
- CHAC1 (ChaC glutathione specific gamma-glutamylcyclotransferase 1)
- CHI3L1 (chitinase 3 like 1)
- CHST1 (carbohydrate sulfotransferase 1)
- COL3A1 (collagen type III alpha 1 chain)
- CPE (carboxypeptidase E)
- CPS1 (carbamoyl-phosphate synthase 1)
- CXADR (CXADR cell adhesion molecule)
- CXCL14 (C-X-C motif chemokine ligand 14)
- CXCL2 (C-X-C motif chemokine ligand 2)
- CYP4B1 (cytochrome P450 family 4 subfamily B member 1)
- DCN (decorin)
- DDIT4 (DNA damage inducible transcript 4)
- DPP4 (dipeptidyl peptidase 4)
- DTX4 (deltex E3 ubiquitin ligase 4)
- ECH1 (enoyl-CoA hydratase 1)
- EFNA1 (ephrin A1)
- EGFL6 (EGF like domain multiple 6)
- EMP2 (epithelial membrane protein 2)
- EPAS1 (endothelial PAS domain protein 1)
- EPHX1 (epoxide hydrolase 1)
- FBLN1 (fibulin 1)
- FBN2 (fibrillin 2)
- FCER1G (Fc epsilon receptor Ig)
- FCGBP (Fc gamma binding protein)
- FGFR2 (fibroblast growth factor receptor 2)
- FHL1 (four and a half LIM domains 1)
- FPR1 (formyl peptide receptor 1)
- FRY (FRY microtubule binding protein)
- FTH1 (ferritin heavy chain 1)
- GJA1 (gap junction protein alpha 1)
- GLRX (glutaredoxin)
- GRN (granulin precursor)
- GSDMB (gasdermin B)
- GSTT1 (glutathione S-transferase theta 1)
- H1-2 (H1.2 linker histone, cluster member)
- H2BC5 (H2B clustered histone 5)
- HPGD (15-hydroxyprostaglandin dehydrogenase)
- HSD17B2 (hydroxysteroid 17-beta dehydrogenase 2)
- HSD17B6 (hydroxysteroid 17-beta dehydrogenase 6)
- HSPA2 (heat shock protein family A (Hsp70) member 2)
- HTRA1 (HtrA serine peptidase 1)
- IFI6 (interferon alpha inducible protein 6)
- IFIT3 (interferon induced protein with tetratricopeptide repeats 3)
- IFITM1 (interferon induced transmembrane protein 1)
- IFITM2 (interferon induced transmembrane protein 2)
- IFITM3 (interferon induced transmembrane protein 3)
- IMPA2 (inositol monophosphatase 2)
- IRS2 (insulin receptor substrate 2)
- ISYNA1 (inositol-3-phosphate synthase 1)
- ITGAM (integrin subunit alpha M)
- LIMCH1 (LIM and calponin homology domains 1)
- LITAF (lipopolysaccharide induced TNF factor)
- LST1 (leukocyte specific transcript 1)
- MAN1C1 (mannosidase alpha class 1C member 1)
- MAOA (monoamine oxidase A)
- MTSS1 (MTSS I-BAR domain containing 1)
- NELL2 (neural EGFL like 2)
- NR4A2 (nuclear receptor subfamily 4 group A member 2)
- OBSL1 (obscurin like cytoskeletal adaptor 1)
- P3H2 (prolyl 3-hydroxylase 2)
- PAPSS2 (3'-phosphoadenosine 5'-phosphosulfate synthase 2)
- PDE4B (phosphodiesterase 4B)
- PDE4DIP (phosphodiesterase 4D interacting protein)
- PHGDH (phosphoglycerate dehydrogenase)
- PLA2G4A (phospholipase A2 group IVA)
- PRKAR2B (protein kinase cAMP-dependent type II regulatory subunit beta)
- PRTN3 (proteinase 3)
- PTGER4 (prostaglandin E receptor 4)
- PTGS1 (prostaglandin-endoperoxide synthase 1)
- PTK2B (protein tyrosine kinase 2 beta)
- PTPRO (protein tyrosine phosphatase receptor type O)
- PXDN (peroxidasin)
- PYCARD (PYD and CARD domain containing)
- RAB13 (RAB13, member RAS oncogene family)
- RAB31 (RAB31, member RAS oncogene family)
- RGS2 (regulator of G protein signaling 2)
- RNF128 (ring finger protein 128)
- S100A8 (S100 calcium binding protein A8)
- SCPEP1 (serine carboxypeptidase 1)
- SDC1 (syndecan 1)
- SEL1L3 (SEL1L family member 3)
- SELENBP1 (selenium binding protein 1)
- SERPINF1 (serpin family F member 1)
- SEZ6L2 (seizure related 6 homolog like 2)
- SFN (stratifin)
- SLC25A6 (solute carrier family 25 member 6)
- SLC27A3 (solute carrier family 27 member 3)
- SLC35E2B (solute carrier family 35 member E2B)
- SLC38A1 (solute carrier family 38 member 1)
- SOD2 (superoxide dismutase 2)
- SPON1 (spondin 1)
- SPTSSA (serine palmitoyltransferase small subunit A)
- SULT1A1 (sulfotransferase family 1A member 1)
- SUPV3L1 (Suv3 like RNA helicase)
- SYNE2 (spectrin repeat containing nuclear envelope protein 2)
- TFAP2A (transcription factor AP-2 alpha)
- TFPI2 (tissue factor pathway inhibitor 2)
- TIMP1 (TIMP metallopeptidase inhibitor 1)
- TMSB15A (thymosin beta 15A)
- TMT1A (thiol methyltransferase 1A)
- TNFSF10 (TNF superfamily member 10)
- TPSAB1 (tryptase alpha/beta 1)
- TPSB2 (tryptase beta 2)
- TXNIP (thioredoxin interacting protein)
- TYROBP (transmembrane immune signaling adaptor TYROBP)
- VWA5A (von Willebrand factor A domain containing 5A)
- WFDC1 (WAP four-disulfide core domain 1)
- ZNF331 (zinc finger protein 331)

Down-regulated or lower (139):
- LOX (lysyl oxidase)
- COL1A1 (collagen type I alpha 1 chain)
- F3 (coagulation factor III, tissue factor)
- GRB14 (growth factor receptor bound protein 14)
- LPXN (leupaxin)
- TRBC1 (T cell receptor beta constant 1)
- CHIC2 (cysteine rich hydrophobic domain 2)
- CCND1 (cyclin D1)
- REXO2 (RNA exonuclease 2)
- SMAGP (small cell adhesion glycoprotein)
- IER3 (immediate early response 3)
- WDR1 (WD repeat domain 1)
- SPHK1 (sphingosine kinase 1)
- CCDC86 (coiled-coil domain containing 86)
- CHSY1 (chondroitin sulfate synthase 1)
- SACS (sacsin molecular chaperone)
- CTTN (cortactin)
- MAGEA3 (MAGE family member A3)
- CCT6A (chaperonin containing TCP1 subunit 6A)
- ELK3 (ETS transcription factor ELK3)
- SINHCAF (SIN3-HDAC complex associated factor)
- FLNA (filamin A)
- SLC19A2 (solute carrier family 19 member 2)
- MARCKS (myristoylated alanine rich protein kinase C substrate)
- FOSL1 (FOS like 1, AP-1 transcription factor subunit)
- PLOD2 (procollagen-lysine,2-oxoglutarate 5-dioxygenase 2)
- SERPINE1 (serpin family E member 1)
- IGFBP3 (insulin like growth factor binding protein 3)
- COL9A3 (collagen type IX alpha 3 chain)
- ITGAV (integrin subunit alpha V)
- BOP1 (BOP1 ribosomal biogenesis factor)
- UAP1 (UDP-N-acetylglucosamine pyrophosphorylase 1)
- TGFBI (transforming growth factor beta induced)
- PRSS23 (serine protease 23)
- SPAG4 (sperm associated antigen 4)
- PRKCH (protein kinase C eta)
- TNC (tenascin C)
- ALDH1A3 (aldehyde dehydrogenase 1 family member A3)
- GALNT2 (polypeptide N-acetylgalactosaminyltransferase 2)
- HOXC6 (homeobox C6)
- DCBLD2 (discoidin, CUB and LCCL domain containing 2)
- MOK (MOK protein kinase)
- SYNCRIP (synaptotagmin binding cytoplasmic RNA interacting protein)
- AMD1 (adenosylmethionine decarboxylase 1)
- MAGEA6 (MAGE family member A6)
- PITRM1 (pitrilysin metallopeptidase 1)
- MS4A1 (membrane spanning 4-domains A1)
- DLC1 (DLC1 Rho GTPase activating protein)
- KHDRBS3 (KH RNA binding domain containing, signal transduction associated 3)
- WWP1 (WW domain containing E3 ubiquitin protein ligase 1)
- TPM1 (tropomyosin 1)
- MGP (matrix Gla protein)
- NAV3 (neuron navigator 3)
- THBS1 (thrombospondin 1)
- CFLAR (CASP8 and FADD like apoptosis regulator)
- TBC1D4 (TBC1 domain family member 4)
- TUBB2A (tubulin beta 2A class IIa)
- BCAT1 (branched chain amino acid transaminase 1)
- PFKP (phosphofructokinase, platelet)
- GADD45B (growth arrest and DNA damage inducible beta)
- CXCL12 (C-X-C motif chemokine ligand 12)
- STK17A (serine/threonine kinase 17a)
- SRPX (sushi repeat containing protein X-linked)
- CORO1C (coronin 1C)
- FABP7 (fatty acid binding protein 7)
- CDH2 (cadherin 2)
- FZD7 (frizzled class receptor 7)
- EGF (epidermal growth factor)
- ABCE1 (ATP binding cassette subfamily E member 1)
- RHCG (Rh family C glycoprotein)
- RGS4 (regulator of G protein signaling 4)
- SLC16A3 (solute carrier family 16 member 3)
- PMEPA1 (prostate transmembrane protein, androgen induced 1)
- RIOX2 (ribosomal oxygenase 2)
- PDGFA (platelet derived growth factor subunit A)
- NEK7 (NIMA related kinase 7)
- PPP1R14B (protein phosphatase 1 regulatory inhibitor subunit 14B)
- GLIPR1 (GLI pathogenesis related 1)
- DPH2 (diphthamide biosynthesis 2)
- BAG2 (BAG cochaperone 2)
- BHLHE40 (basic helix-loop-helix family member e40)
- P4HA2 (prolyl 4-hydroxylase subunit alpha 2)
- EPHB2 (EPH receptor B2)
- CCL2 (C-C motif chemokine ligand 2)
- MAGEA12 (MAGE family member A12)
- EDN1 (endothelin 1)
- RRAS2 (RAS related 2)
- TPM4 (tropomyosin 4)
- PHLDA2 (pleckstrin homology like domain family A member 2)
- MYC (MYC proto-oncogene, bHLH transcription factor)
- INPP4B (inositol polyphosphate-4-phosphatase type II B)
- OXTR (oxytocin receptor)
- UBE2E1 (ubiquitin conjugating enzyme E2 E1)
- DACT1 (dishevelled binding antagonist of beta catenin 1)
- SPTLC2 (serine palmitoyltransferase long chain base subunit 2)
- AHNAK (AHNAK nucleoprotein)
- SLC35F2 (solute carrier family 35 member F2)
- SMURF2 (SMAD specific E3 ubiquitin protein ligase 2)
- CNN3 (calponin 3)
- APOA2 (apolipoprotein A2)
- PHLDA1 (pleckstrin homology like domain family A member 1)
- GSPT1 (G1 to S phase transition 1)
- MAL (mal, T cell differentiation protein (MAL blood group))
- SLC25A32 (solute carrier family 25 member 32)
- SEMA3C (semaphorin 3C)
- RASA1 (RAS p21 protein activator 1)
- PDLIM5 (PDZ and LIM domain 5)
- EMP1 (epithelial membrane protein 1)
- UCK2 (uridine-cytidine kinase 2)
- IL6ST (interleukin 6 cytokine family signal transducer)
- TM4SF1 (transmembrane 4 L six family member 1)
- ADGRG1 (adhesion G protein-coupled receptor G1)
- YWHAE (tyrosine 3-monooxygenase/tryptophan 5-monooxygenase activation protein epsilon)
- EIF5A (eukaryotic translation initiation factor 5A)
- CLDN8 (claudin 8)
- AK4 (adenylate kinase 4)
- RRS1 (regulator of ribosome synthesis 1)
- ETS1 (ETS proto-oncogene 1, transcription factor)
- EGR1 (early growth response 1)
- JAG1 (jagged canonical Notch ligand 1)
- GRB10 (growth factor receptor bound protein 10)
- CD59 (CD59 molecule (CD59 blood group))
- SEC61G (SEC61 translocon subunit gamma)
- PDGFC (platelet derived growth factor C)
- BNIP3 (BCL2 interacting protein 3)
- CYTH1 (cytohesin 1)
- IGFBP5 (insulin like growth factor binding protein 5)
- DKK1 (dickkopf Wnt signaling pathway inhibitor 1)
- RCAN1 (regulator of calcineurin 1)
- SFRP1 (secreted frizzled related protein 1)
- NUP98 (nucleoporin 98 and 96 precursor)
- ELL2 (elongation factor for RNA polymerase II 2)
- KLF6 (KLF transcription factor 6)
- LTBP2 (latent transforming growth factor beta binding protein 2)
- CDK6 (cyclin dependent kinase 6)
- TGFBR2 (transforming growth factor beta receptor 2)
- PLAT (plasminogen activator, tissue type)
- ALDH1A2 (aldehyde dehydrogenase 1 family member A2)
- LEF1 (lymphoid enhancer binding factor 1)
